Organism: Homo sapiens
Source: Harmonizome dataset CM4AI KOLF21J CRISPRi Gene Perturbation Atlas
Set type: gene perturbation
Association: gene-gene perturbation associations by differential expression of gene A following perturbation of gene B
Measurement: gene expression by RNA-seq

Increased expression (304):
OR2A12, FAM153A, EPN3, NDRG1, ICAM5, APOA1, TRPV2, RPA4, DCTN1, TRPC6, PPM1M, TNR, THEM6, CD36, AMIGO1, OLFML1, FBP1, CD53, OVOL1, MSC, GPR78, SERPINA5, LY6G6D, ADAMTS9, PRELP,
RNF227, GPR146, FGF22, CCNP, SMIM31, BCL2L15, SYBU, NXPH3, OXCT2, HEPHL1, AGA-DT, BEST2, FLNC, CFAP53, RASSF10, KCNJ5, ZEB2, S100A5, TKTL1, PKP1, ZNF467, HGD, TRIM17, VSTM2A, HES7,
OSGIN1, BTC, OSR2, UNC13C, CLEC19A, PCDHB6, PON1, PAX4, RAPSN, DRP2, PTGER3, PTGER4, GNAT3, GNAT1, ZNF324B, CD68, CPB2, SYCE3, GNRH1, IDUA, TYRP1, POSTN, SLC39A4, LYVE1, HSD3B7,
SIGLEC5, GDNF, MUSK, ASPG, GYPB, GPR20, FLI1, MYOM2, LYNX1, ARSA, CRYGN, CIMAP1D, CEACAM8, LPIN3, TRIM34, BDKRB2, RAB36, REP15, HTR3E, HNF1A, WDR93, LY6S, OOSP1, PGA5, ALG10B,
STX11, DNAAF1, DUSP8, H2BK1, CCDC194, CCDC190, CFAP119, TBXT, VEGFD, IRAG2, SPATS1, KY, YPEL4, ST6GALNAC2, C2orf72, CAPN9, MTMR11, SAA1, SYCP2, P2RY2, TSSK6, FER1L6, GJA5, TMPRSS11D, FOLR1,
IL4I1, CD6, KIRREL2, MYO7A, NKAPL, FAM180A, SLC22A14, HHEX, IL12RB1, PLB1, ATP2B3, C1QTNF7, SEMA3G, MC1R, PGF, IL5, CATSPER3, OLAH, TRIM63, ZBTB16, CCDC13, SAXO1, IGFL3, PTGS1, NAT16,
PLGLB2, CARD9, ZNF843, TTC16, GTF2A1L, TCF21, SFRP4, P2RX1, CPO, ANKS4B, KISS1, SP100, FADS6, GCM2, VSTM1, APOL4, CLCA1, ILDR2, HHIPL2, PXT1, POTEA, FITM2, MST1, LST1, DYTN,
CLEC7A, TIGIT, EFCAB9, SNX31, SV2B, C11orf96, CLEC4G, ARR3, CXCR6, NMRAL1, TBC1D10C, CLEC4C, CALHM3, CST6, ZNF541, IL17REL, KRTAP5-11, COX7B2, GAB3, ITGA8, SHOX2, HAMP, ENTPD3, RAB40A, GRIN1,
OPRK1, SLC6A13, MYO16, ADCY4, EXD1, CACUL1, NR2F2, ANKRD53, PSTPIP1, FAIM2, ZBBX, ZNF774, LOXL4, RNASE1, CCDC83, CDC42EP5, LGALS2, LGALS9, TP53TG5, REM2, FXYD3, GALNTL5, PPP1R27, EPHB3, NR4A3,
CNR2, LPA, POPDC2, NNMT, THEM5, MAGEA12, NYX, OR2H1, PGR, KCNH3, SOSTDC1, GRAP2, SDR42E2, COL9A2, SLCO1C1, CLUL1, ADRA1D, AOC1, IL17B, FOXG1, CEACAM20, RP1, KCNK13, PPP1R3A, GABRG1,
VWCE, SEPTIN1, ASTE1, TECPR1, HLA-F, EPHA3, TRIL, PLSCR2, CEP57L1, ZNF442, TMEM100, HSD17B8, MPPED1, CR1, DSCAML1, SLX4IP, SVIP, SIVA1, WTAP, PROKR2, TROAP, SMC2, TRPT1, GPA33, ZNF557,
SUN1, RFX5, SH2D5, KIF20B, FSD1L, B4GALT3, PPP4R1, NARS1, MRPS10, TPST1, MOXD1, BLOC1S2, CLPX, COL1A1, ATG2B, PCDH18, RFTN1, B3GNT7, MDH1, NECAB3, B4GAT1, TRPM7, CD81, SMARCD3, USP35,
HAUS1, SLC7A1, STEAP2, CUEDC1

Decreased expression (136):
NPY5R, PCDHA9, PROS1, MERTK, PCED1A, AK8, METTL27, CDK5RAP3, CFAP90, CACNB3, PRDM16, CFAP58, KANSL1, NDUFB1, RUMY1, TMEM81, ANPEP, ANGPTL4, LY6G5C, RGL4, VAMP1, MYCT1, MYORG, FMO1, PARVG,
POU2F3, GDF5, FOXI3, CCDC92, SUMO4, THPO, FAM43B, SCARA5, ZBTB42, INSYN2B, ANKRD37, MAPT, LRRC4B, ARG1, UBA6, SERPINB8, DACT3, SLC47A1, HPD, SIDT1, DCLK2, ANKRD54, FUZ, SEC14L5, ARHGAP27,
PPP2R5B, WNT5A, TRAM1L1, SMIM10L2A, CDO1, TMSB15B, SIN3A, REEP1, CMKLR2, PTP4A2, CDK5RAP1, METTL25B, CDH2, SYNE1, PAIP2B, ZNF543, PPRC1, SLC51A, TSC22D4, VPS41, DUSP6, MRPL18, ACTMAP, FHIP1A, EME2,
RFESD, GPSM2, MRPL23, NDUFC1, KDM3B, NKAPD1, MANEAL, PGS1, DIAPH1, APH1A, MFGE8, CFAP46, RARS1, MIB1, GPLD1, TPO, MAPRE2, NAA25, USP27X, ZNF177, SLC43A2, SLC5A5, RNF145, MAGOHB, ZUP1,
PEG10, METAP1D, SCAND3, SART1, SIGIRR, ARMCX6, SEC61A2, LRRC58, THOC2, FCHO2, KCNQ4, SMAGP, PLP1, SENP7, H2AC12, PYCR1, ECHDC1, FBXL18, KCTD13, NTM, CD101, ADAM11, IGSF23, CCDC73, PLEKHM1,
PTCH2, DGAT2, FBXO32, FHOD3, ARC, DPPA4, ZNF599, YARS2, SF3B1, ZNF530, TINAGL1

Set: CACNB1
calcium channel, voltage-dependent, beta 1 subunit. The protein encoded by this gene belongs to the calcium channel beta subunit family. It plays an important role in the calcium channel by modulating G protein inhibition, increasing peak calcium current, controlling the alpha-1 subunit membrane targeting and shifting the voltage dependence of activation and inactivation. Alternative splicing occurs at this locus and three transcript variants encoding three distinct isoforms have been identified. [provided by RefSeq, Jul 2008] (NCBI Entrez Gene Database, 782)
